# CPC006 RKO 6H-ct-200783-10.0

Organism: Homo sapiens
Source: Enrichr library LINCS L1000 Chem Pert
Set type: genes differentially expressed after treatment with a drug or compound
Resource: https://clue.io/

Up-regulated or higher (111):
- AAK1 (AP2 associated kinase 1)
- ADAM22 (ADAM metallopeptidase domain 22)
- ADCK2 (aarF domain containing kinase 2)
- ADCY2 (adenylate cyclase 2)
- ADH5 (alcohol dehydrogenase 5 (class III), chi polypeptide)
- AGL (amylo-alpha-1,6-glucosidase and 4-alpha-glucanotransferase)
- AK2 (adenylate kinase 2)
- AKAP13 (A-kinase anchoring protein 13)
- ALDOA (aldolase, fructose-bisphosphate A)
- AMPD1 (adenosine monophosphate deaminase 1)
- APOOL (apolipoprotein O like)
- APTX (aprataxin)
- AQP1 (aquaporin 1 (Colton blood group))
- ARHGAP12 (Rho GTPase activating protein 12)
- ARRB2 (arrestin beta 2)
- ASIC2 (acid sensing ion channel subunit 2)
- BAG3 (BAG cochaperone 3)
- BICD2 (BICD cargo adaptor 2)
- CCNC (cyclin C)
- CCND3 (cyclin D3)
- CD53 (CD53 molecule)
- CDC14B (cell division cycle 14B)
- CFHR4 (complement factor H related 4)
- CHML (CHM like Rab escort protein)
- CNOT3 (CCR4-NOT transcription complex subunit 3)
- COPS8 (COP9 signalosome subunit 8)
- CPNE6 (copine 6)
- CSF3R (colony stimulating factor 3 receptor)
- DNTTIP2 (deoxynucleotidyltransferase terminal interacting protein 2)
- ENPP1 (ectonucleotide pyrophosphatase/phosphodiesterase 1)
- EOLA1 (endothelium and lymphocyte associated ASCH domain 1)
- EP300 (EP300 lysine acetyltransferase)
- EPHA3 (EPH receptor A3)
- ERC2 (ELKS/RAB6-interacting/CAST family member 2)
- EVL (Enah/Vasp-like)
- FBRS (fibrosin)
- FGA (fibrinogen alpha chain)
- GALR1 (galanin receptor 1)
- GINS2 (GINS complex subunit 2)
- GJB3 (gap junction protein beta 3)
- GNG5 (G protein subunit gamma 5)
- GOSR1 (golgi SNAP receptor complex member 1)
- HNRNPA3 (heterogeneous nuclear ribonucleoprotein A3)
- HUNK (hormonally up-regulated Neu-associated kinase)
- IFI44L (interferon induced protein 44 like)
- IFT81 (intraflagellar transport 81)
- IGFBP1 (insulin like growth factor binding protein 1)
- IL12A (interleukin 12A)
- IL27RA (interleukin 27 receptor subunit alpha)
- ITGA2 (integrin subunit alpha 2)
- ITGB3BP (integrin subunit beta 3 binding protein)
- JUN (Jun proto-oncogene, AP-1 transcription factor subunit)
- KLHL26 (kelch like family member 26)
- KRIT1 (KRIT1 ankyrin repeat containing)
- KRT5 (keratin 5)
- LILRB3 (leukocyte immunoglobulin like receptor B3)
- LINC00115 (long independently transcribed non-coding RNA 115)
- LOX (lysyl oxidase)
- MARS1 (methionyl-tRNA synthetase 1)
- MBD2 (methyl-CpG binding domain protein 2)
- MNAT1 (MNAT1 component of CDK activating kinase)
- MPP3 (MAGUK p55 scaffold protein 3)
- NOX4 (NADPH oxidase 4)
- NPHS1 (NPHS1 adhesion molecule, nephrin)
- NPRL3 (NPR3 like, GATOR1 complex subunit)
- NPY (neuropeptide Y)
- NQO2 (N-ribosyldihydronicotinamide:quinone dehydrogenase 2)
- NRIP1 (nuclear receptor interacting protein 1)
- NRP1 (neuropilin 1)
- NSUN6 (NOP2/Sun RNA methyltransferase 6)
- ODR4 (odr-4 GPCR localization factor homolog)
- OSBPL2 (oxysterol binding protein like 2)
- P4HA2 (prolyl 4-hydroxylase subunit alpha 2)
- PHGDH (phosphoglycerate dehydrogenase)
- PLSCR2 (phospholipid scramblase 2)
- PLXDC1 (plexin domain containing 1)
- PLXNA1 (plexin A1)
- PMVK (phosphomevalonate kinase)
- PODXL (podocalyxin like)
- PPP1R14B (protein phosphatase 1 regulatory inhibitor subunit 14B)
- PRNP (prion protein (Kanno blood group))
- PSMD10 (proteasome 26S subunit, non-ATPase 10)
- PTK2B (protein tyrosine kinase 2 beta)
- PTMA (prothymosin alpha)
- PYGL (glycogen phosphorylase L)
- RAB11FIP2 (RAB11 family interacting protein 2)
- RAP2A (RAP2A, member of RAS oncogene family)
- RFPL2 (ret finger protein like 2)
- RPA1 (replication protein A1)
- RPL18 (ribosomal protein L18)
- RTN3 (reticulon 3)
- SIKE1 (suppressor of IKBKE 1)
- SLC22A1 (solute carrier family 22 member 1)
- SLC27A3 (solute carrier family 27 member 3)
- SLC3A2 (solute carrier family 3 member 2)
- SOD2 (superoxide dismutase 2)
- SOS2 (SOS Ras/Rho guanine nucleotide exchange factor 2)
- SPINK2 (serine peptidase inhibitor Kazal type 2)
- SPPL2B (signal peptide peptidase like 2B)
- SRC (SRC proto-oncogene, non-receptor tyrosine kinase)
- SSTR3 (somatostatin receptor 3)
- SYNGR3 (synaptogyrin 3)
- TERF2IP (TERF2 interacting protein)
- TJAP1 (tight junction associated protein 1)
- ZC3H7B (zinc finger CCCH-type containing 7B)
- ZNF33B (zinc finger protein 33B)
- ZNF783 (zinc finger protein 783)
- ZNF79 (zinc finger protein 79)
- ZNHIT2 (zinc finger HIT-type containing 2)
- ZNHIT3 (zinc finger HIT-type containing 3)
- ZNHIT6 (zinc finger HIT-type containing 6)

Down-regulated or lower (66):
- ABI2 (abl interactor 2)
- ADAM23 (ADAM metallopeptidase domain 23)
- ADAP2 (ArfGAP with dual PH domains 2)
- AKR1C1 (aldo-keto reductase family 1 member C1)
- ASGR2 (asialoglycoprotein receptor 2)
- ATP9A (ATPase phospholipid transporting 9A)
- AURKA (aurora kinase A)
- BCL7A (BAF chromatin remodeling complex subunit BCL7A)
- BFSP1 (beaded filament structural protein 1)
- CA4 (carbonic anhydrase 4)
- CADM3 (cell adhesion molecule 3)
- CALD1 (caldesmon 1)
- CDK10 (cyclin dependent kinase 10)
- CDK5RAP3 (CDK5 regulatory subunit associated protein 3)
- CEP57 (centrosomal protein 57)
- CEP83 (centrosomal protein 83)
- CERS2 (ceramide synthase 2)
- CHD3 (chromodomain helicase DNA binding protein 3)
- CLEC4M (C-type lectin domain family 4 member M)
- COL19A1 (collagen type XIX alpha 1 chain)
- CROCC (ciliary rootlet coiled-coil, rootletin)
- CTSL (cathepsin L)
- CTTN (cortactin)
- CUL4B (cullin 4B)
- DCAF6 (DDB1 and CUL4 associated factor 6)
- DDX6 (DEAD-box helicase 6)
- DEXI (Dexi homolog)
- DSP (desmoplakin)
- ECEL1 (endothelin converting enzyme like 1)
- EDA (ectodysplasin A)
- EID1 (EP300 interacting inhibitor of differentiation 1)
- EIF2B3 (eukaryotic translation initiation factor 2B subunit gamma)
- EIF4E2 (eukaryotic translation initiation factor 4E family member 2)
- ELK4 (ETS transcription factor ELK4)
- EVA1B (eva-1 homolog B)
- FAM149B1 (family with sequence similarity 149 member B1)
- FMO3 (flavin containing dimethylaniline monoxygenase 3)
- GAA (alpha glucosidase)
- GP2 (glycoprotein 2)
- GPATCH8 (G-patch domain containing 8)
- GUF1 (GTP binding elongation factor GUF1)
- HDAC6 (histone deacetylase 6)
- HLA-DRA (major histocompatibility complex, class II, DR alpha)
- HRC (histidine rich calcium binding protein)
- HSD17B12 (hydroxysteroid 17-beta dehydrogenase 12)
- IGFALS (insulin like growth factor binding protein acid labile subunit)
- ITFG2 (integrin alpha FG-GAP repeat containing 2)
- KDELR2 (KDEL endoplasmic reticulum protein retention receptor 2)
- KIAA0509
- KIAA0753 (KIAA0753)
- LINC01565 (long independently transcribed non-coding RNA 1565)
- LST1 (leukocyte specific transcript 1)
- NFKB2 (nuclear factor kappa B subunit 2)
- NOVA2 (NOVA alternative splicing regulator 2)
- PAQR5 (progestin and adipoQ receptor family member 5)
- PARP2 (poly(ADP-ribose) polymerase 2)
- PLSCR1 (phospholipid scramblase 1)
- PPP1R17 (protein phosphatase 1 regulatory subunit 17)
- PSMG1 (proteasome assembly chaperone 1)
- RBM6 (RNA binding motif protein 6)
- SMNDC1 (survival motor neuron domain containing 1)
- TBC1D31 (TBC1 domain family member 31)
- TIMM9 (translocase of inner mitochondrial membrane 9)
- TOMM70 (translocase of outer mitochondrial membrane 70)
- TRAPPC3 (trafficking protein particle complex subunit 3)
- XPO7 (exportin 7)
